BRD-K62876373
Homo sapiens, Harmonizome dataset LINCS L1000 CMAP Chemical Perturbation Consensus Signatures

Set type: small molecule perturbation
Association: gene-small molecule associations by differential expression of gene following small molecule perturbation
Measurement: gene expression by L1000 assay

Increased expression (5):
CCDC106 PECR LGALS8 PGAM1 PCDHB3

Decreased expression (5):
- AXIN1 (axin 1)
- IDE (insulin degrading enzyme)
- LSM5 (LSM5 homolog, U6 small nuclear RNA and mRNA degradation associated)
- RPS26 (ribosomal protein S26)
- ZBTB16 (zinc finger and BTB domain containing 16)
